Set: CPC013 MCF7 24H-s1452-10.0
Species: Homo sapiens
Database: Enrichr library LINCS L1000 Chem Pert
Set type: genes differentially expressed after treatment with a drug or compound
Resource: https://clue.io/

Up-regulated or higher (125):
- LILRB3 (leukocyte immunoglobulin like receptor B3)
- MBNL1 (muscleblind like splicing regulator 1)
- C11orf71 (chromosome 11 open reading frame 71)
- FLAD1 (flavin adenine dinucleotide synthetase 1)
- ADCYAP1 (adenylate cyclase activating polypeptide 1)
- ABCA6 (ATP binding cassette subfamily A member 6)
- FBXL6 (F-box and leucine rich repeat protein 6)
- GOLGA2 (golgin A2)
- PLS1 (plastin 1)
- PODXL (podocalyxin like)
- ITGA2B (integrin subunit alpha 2b)
- DKFZP434A062 (uncharacterized LOC26102)
- SQLE (squalene epoxidase)
- PNP (purine nucleoside phosphorylase)
- L1CAM (L1 cell adhesion molecule)
- PLXNA1 (plexin A1)
- OSGIN1 (oxidative stress induced growth inhibitor 1)
- CACNG5 (calcium voltage-gated channel auxiliary subunit gamma 5)
- PWP1 (PWP1 homolog, endonuclein)
- ATP11B (ATPase phospholipid transporting 11B (putative))
- ZRSR2 (zinc finger CCCH-type, RNA binding motif and serine/arginine rich 2)
- NPC1 (NPC intracellular cholesterol transporter 1)
- FGA (fibrinogen alpha chain)
- AMDHD2 (amidohydrolase domain containing 2)
- NPM1 (nucleophosmin 1)
- SPPL2B (signal peptide peptidase like 2B)
- AKIRIN2-AS1
- RNASEH2A (ribonuclease H2 subunit A)
- CYLD (CYLD lysine 63 deubiquitinase)
- PRPF18 (pre-mRNA processing factor 18)
- NPTN (neuroplastin)
- CHD8 (chromodomain helicase DNA binding protein 8)
- CAPRIN1 (cell cycle associated protein 1)
- LMO4 (LIM domain only 4)
- NPR2 (natriuretic peptide receptor 2)
- CNTN1 (contactin 1)
- PLSCR2 (phospholipid scramblase 2)
- ERC2 (ELKS/RAB6-interacting/CAST family member 2)
- REG1CP (regenerating family member 1 gamma, pseudogene)
- PTBP2 (polypyrimidine tract binding protein 2)
- CPD (carboxypeptidase D)
- CACNA2D2 (calcium voltage-gated channel auxiliary subunit alpha2delta 2)
- PTGES (prostaglandin E synthase)
- HSD17B11 (hydroxysteroid 17-beta dehydrogenase 11)
- BHLHE40 (basic helix-loop-helix family member e40)
- RPL18 (ribosomal protein L18)
- RAD50 (RAD50 double strand break repair protein)
- GULP1 (GULP PTB domain containing engulfment adaptor 1)
- CASP1 (caspase 1)
- AKR1A1 (aldo-keto reductase family 1 member A1)
- DTL (denticleless E3 ubiquitin protein ligase adapter)
- EPN2 (epsin 2)
- C1orf56 (chromosome 1 open reading frame 56)
- OTOF (otoferlin)
- POU5F1P4 (POU class 5 homeobox 1 pseudogene 4)
- COX16 (cytochrome c oxidase assembly factor COX16)
- NQO2 (N-ribosyldihydronicotinamide:quinone dehydrogenase 2)
- PLXDC1 (plexin domain containing 1)
- MRPL15 (mitochondrial ribosomal protein L15)
- H2BC4 (H2B clustered histone 4)
- SRGN (serglycin)
- KAT8 (lysine acetyltransferase 8)
- HERC6 (HECT and RLD domain containing E3 ubiquitin protein ligase family member 6)
- RIMS2 (regulating synaptic membrane exocytosis 2)
- CARMIL1 (capping protein regulator and myosin 1 linker 1)
- AKR1C2 (aldo-keto reductase family 1 member C2)
- DYRK2 (dual specificity tyrosine phosphorylation regulated kinase 2)
- APEH (acylaminoacyl-peptide hydrolase)
- ARHGAP28 (Rho GTPase activating protein 28)
- SOD2 (superoxide dismutase 2)
- ERLIN1 (ER lipid raft associated 1)
- COL2A1 (collagen type II alpha 1 chain)
- CBLL1 (Cbl proto-oncogene like 1)
- DDX31 (DEAD-box helicase 31)
- FAM168B (family with sequence similarity 168 member B)
- ZNHIT1 (zinc finger HIT-type containing 1)
- PROS1 (protein S)
- MARS1 (methionyl-tRNA synthetase 1)
- RFX1 (regulatory factor X1)
- XPNPEP1 (X-prolyl aminopeptidase 1)
- HOMER2 (homer scaffold protein 2)
- PRCP (prolylcarboxypeptidase)
- EDEM2 (ER degradation enhancing alpha-mannosidase like protein 2)
- KCNK7 (potassium two pore domain channel subfamily K member 7)
- SRC (SRC proto-oncogene, non-receptor tyrosine kinase)
- CCDC144A (coiled-coil domain containing 144A)
- SLC30A10 (solute carrier family 30 member 10)
- SRPK3 (SRSF protein kinase 3)
- CEP76 (centrosomal protein 76)
- ZNF93 (zinc finger protein 93)
- SLC3A2 (solute carrier family 3 member 2)
- GOLGB1 (golgin B1)
- SMC1A (structural maintenance of chromosomes 1A)
- SH3BP5 (SH3 domain binding protein 5)
- SIKE1 (suppressor of IKBKE 1)
- ODR4 (odr-4 GPCR localization factor homolog)
- KLHL21 (kelch like family member 21)
- RFPL2 (ret finger protein like 2)
- ARID5B (AT-rich interaction domain 5B)
- EGF (epidermal growth factor)
- HSPA13 (heat shock protein family A (Hsp70) member 13)
- ZWINT (ZW10 interacting kinetochore protein)
- HCRT (hypocretin neuropeptide precursor)
- ACTL6B (actin like 6B)
- PAX4 (paired box 4)
- FAIM (Fas apoptotic inhibitory molecule)
- ADH5 (alcohol dehydrogenase 5 (class III), chi polypeptide)
- CA14 (carbonic anhydrase 14)
- LSM14A (LSM14A mRNA processing body assembly factor)
- ADAMTS7 (ADAM metallopeptidase with thrombospondin type 1 motif 7)
- SSTR3 (somatostatin receptor 3)
- AASS (aminoadipate-semialdehyde synthase)
- TMT1A (thiol methyltransferase 1A)
- CFH (complement factor H)
- SLC29A1 (solute carrier family 29 member 1 (Augustine blood group))
- FBXL12 (F-box and leucine rich repeat protein 12)
- PLCE1 (phospholipase C epsilon 1)
- TLCD3A (TLC domain containing 3A)
- ITGB2 (integrin subunit beta 2)
- PTK2B (protein tyrosine kinase 2 beta)
- SLC22A1 (solute carrier family 22 member 1)
- TAF1A (TATA-box binding protein associated factor, RNA polymerase I subunit A)
- UBQLN2 (ubiquilin 2)
- INPP5D (inositol polyphosphate-5-phosphatase D)
- CCL25 (C-C motif chemokine ligand 25)

Down-regulated or lower (112):
- ACTB (actin beta)
- ADAM3A (ADAM metallopeptidase domain 3A (pseudogene))
- ADAM5 (ADAM metallopeptidase domain 5 (pseudogene))
- ADM (adrenomedullin)
- ADRB2 (adrenoceptor beta 2)
- AFF3 (ALF transcription elongation factor 3)
- AFM (afamin)
- AGFG2 (ArfGAP with FG repeats 2)
- AKAP13 (A-kinase anchoring protein 13)
- ALDH3B1 (aldehyde dehydrogenase 3 family member B1)
- ALOX5 (arachidonate 5-lipoxygenase)
- APC2 (APC regulator of Wnt signaling pathway 2)
- ARFGEF1 (ARF guanine nucleotide exchange factor 1)
- ARL1 (ARF like GTPase 1)
- ATP6AP2 (ATPase H+ transporting accessory protein 2)
- ATP6V1D (ATPase H+ transporting V1 subunit D)
- ATXN7L1 (ataxin 7 like 1)
- B3GAT3 (beta-1,3-glucuronyltransferase 3)
- BBLN (bublin coiled coil protein)
- BBS7 (Bardet-Biedl syndrome 7)
- BCAR3 (BCAR3 adaptor protein, NSP family member)
- BCL6 (BCL6 transcription repressor)
- BRINP3 (BMP/retinoic acid inducible neural specific 3)
- BZW1 (basic leucine zipper and W2 domains 1)
- C6orf62 (chromosome 6 open reading frame 62)
- CACNG2 (calcium voltage-gated channel auxiliary subunit gamma 2)
- CALCRL (calcitonin receptor like receptor)
- CALM3 (calmodulin 3)
- CALR (calreticulin)
- CALY (calcyon neuron specific vesicular protein)
- CAPN3 (calpain 3)
- CAPRIN2 (caprin family member 2)
- CASP2 (caspase 2)
- CASQ2 (calsequestrin 2)
- CCT3 (chaperonin containing TCP1 subunit 3)
- CCT7 (chaperonin containing TCP1 subunit 7)
- CD7 (CD7 molecule)
- CDKN1A (cyclin dependent kinase inhibitor 1A)
- CEACAM3 (CEA cell adhesion molecule 3)
- CENPC (centromere protein C)
- CENPN (centromere protein N)
- CEP135 (centrosomal protein 135)
- CES3 (carboxylesterase 3)
- CIB2 (calcium and integrin binding family member 2)
- CLDN18 (claudin 18)
- CLSTN1 (calsyntenin 1)
- CMKLR1 (chemerin chemokine-like receptor 1)
- CNOT4 (CCR4-NOT transcription complex subunit 4)
- COPB2 (coat protein complex I subunit beta 2)
- CROCCP2 (CROCC pseudogene 2)
- CSGALNACT2 (chondroitin sulfate N-acetylgalactosaminyltransferase 2)
- CSTF1 (cleavage stimulation factor subunit 1)
- CTNNA1 (catenin alpha 1)
- CYP1A1 (cytochrome P450 family 1 subfamily A member 1)
- DECR1 (2,4-dienoyl-CoA reductase 1)
- DENND3 (DENN domain containing 3)
- DNAH3 (dynein axonemal heavy chain 3)
- DOCK2 (dedicator of cytokinesis 2)
- DUSP3 (dual specificity phosphatase 3)
- DUSP4 (dual specificity phosphatase 4)
- EFCAB14 (EF-hand calcium binding domain 14)
- EMC9 (ER membrane protein complex subunit 9)
- ERN1 (endoplasmic reticulum to nucleus signaling 1)
- ETAA1 (ETAA1 activator of ATR kinase)
- EVA1B (eva-1 homolog B)
- EXOC2 (exocyst complex component 2)
- EXT2 (exostosin glycosyltransferase 2)
- FBN2 (fibrillin 2)
- FGF18 (fibroblast growth factor 18)
- FGF2 (fibroblast growth factor 2)
- FKBP4 (FKBP prolyl isomerase 4)
- FLAD1 (flavin adenine dinucleotide synthetase 1)
- FLJ11292
- FLT1 (fms related receptor tyrosine kinase 1)
- FN1 (fibronectin 1)
- FST (follistatin)
- GNPAT (glyceronephosphate O-acyltransferase)
- GPR85 (G protein-coupled receptor 85)
- GPRC5B (G protein-coupled receptor class C group 5 member B)
- GUCY1A2 (guanylate cyclase 1 soluble subunit alpha 2)
- HAND2 (heart and neural crest derivatives expressed 2)
- HARS1 (histidyl-tRNA synthetase 1)
- IHH (Indian hedgehog signaling molecule)
- LBR (lamin B receptor)
- LRIT1 (leucine rich repeat, Ig-like and transmembrane domains 1)
- LSR (lipolysis stimulated lipoprotein receptor)
- MAP4K4 (mitogen-activated protein kinase kinase kinase kinase 4)
- MBNL1 (muscleblind like splicing regulator 1)
- MYL9 (myosin light chain 9)
- NFIL3 (nuclear factor, interleukin 3 regulated)
- NOP14-AS1 (NOP14 antisense RNA 1)
- NSUN6 (NOP2/Sun RNA methyltransferase 6)
- PIN1 (peptidylprolyl cis/trans isomerase, NIMA-interacting 1)
- PIP4K2B (phosphatidylinositol-5-phosphate 4-kinase type 2 beta)
- POP4 (POP4 ribonuclease P/MRP subunit)
- RAB27A (RAB27A, member RAS oncogene family)
- RAI14 (retinoic acid induced 14)
- RPS6 (ribosomal protein S6)
- SATB1 (SATB homeobox 1)
- SHLD2 (shieldin complex subunit 2)
- SLF2 (SMC5/6 complex localization factor 2)
- ST3GAL5 (ST3 beta-galactoside alpha-2,3-sialyltransferase 5)
- STAT5B (signal transducer and activator of transcription 5B)
- TM9SF3 (transmembrane 9 superfamily member 3)
- TNIP1 (TNFAIP3 interacting protein 1)
- TPD52L2 (TPD52 like 2)
- TSPAN3 (tetraspanin 3)
- TXNL4B (thioredoxin like 4B)
- ZDHHC6 (zDHHC palmitoyltransferase 6)
- ZMYM2 (zinc finger MYM-type containing 2)
- ZNF274 (zinc finger protein 274)
- ZNF451 (zinc finger protein 451)
